Gene set: CPC006 SNU1040 6H-cot-10b-44.4
Species: Homo sapiens
Database: Enrichr library LINCS L1000 Chem Pert
Set type: genes differentially expressed after treatment with a drug or compound
Resource: https://clue.io/

Up-regulated or higher (73):
ALG8, IKZF1, ATP5F1D, ANGPT2, ASAP2, HUNK, IFT81, DDB1, LAMB4, PCLAF, ATXN10, ARID4B, JAG2, HNRNPA3, ATXN2L, ATP2A3, ITPR2, ADSL, ZSCAN32, HTR5A, GINS3, TNFAIP8, OPRM1, LRPAP1, LRFN4,
CNMD, TANC2, TAF6, UCP3, RELB, IGF1R, CCND2, MFNG, NALF2, SLC26A1, DCAF11, NOS2, JUN, TAF4, ASRGL1, EHD2, GTF2H2B, PPFIBP2, TMT1A, AGO2, SERPINA6, SYNRG, HUS1, ITGA4, AP2S1,
IRF5, IGHM, TCF12, RGS9, ZNF783, CD4, LAMA1, ALDOB, FGFR4, NRL, PTMA, LILRB1, IGF2BP2, HNRNPL, LMO4, APOA1, ELOVL6, PPIA, MAPRE3, TP53BP2, A4GALT, CD3G, RTN3

Down-regulated or lower (109):
ABHD2, ADCY2, ADM, AKAP7, ALDH9A1, ANKRD12, ANO2, APOB, APPBP2, ARHGAP25, ARHGEF17, ASB1, ASB4, ASGR1, ATP2A3, ATXN7L1, AURKA, BACE2, BCAT2, BCL2L1, BLNK, BLOC1S1, BMP7, BSPRY, BTF3,
C5, CACNA1I, CACNB1, CALML4, CASKIN2, CASP2, CCHCR1, CD40, CD81, CDADC1, CDC42, CDKN1C, CENPC, CENPM, CGGBP1, CLN3, CLN5, CLPP, CPNE6, CREB1, CREBBP, CREM, CRYZL1, CSNK1G1, CSRP1,
DCHS1, DENR, DHRS2, DLEC1, DUSP10, DVL2, EGFR, EML3, EP300, EPB41L2, ERAP1, EXO5, FKBP4, FLOT1, FMO2, FOXO4, GAB2, GABRR2, GBE1, GHITM, GNA11, GNAS, GP2, GPAA1, GRM1,
GZMK, HADH, HESX1, HFE, HLA-DMA, HNRNPH2, HSPH1, IGHM, INPP1, LINC01565, MAPKAPK2, MELK, NPBWR2, NPRL2, NTRK2, PCM1, PGRMC1, PHGDH, PIK3R4, PMP22, PRKAR1B, PRKCD, PSME2, PUM2, RXYLT1,
SEC61A2, SGF29, SPAG7, STAT5B, TLCD3A, UBE3C, USP14, ZNF287, ZNF586
